Gene list: A549 MARAVIROC 10NM 24H
Species: Homo sapiens
Database: Enrichr library Sciplex Drug Perturbation Signatures 2025
Set type: genes differentially expressed after treatment with a drug or compound
Resource: https://jaspar.elixir.no/

Up-regulated or higher (499):
AAK1, ABCC1, ABHD12, ABHD3, ABL1, ACACA, ACADVL, ACBD5, ACTR3, ADAM10, ADAM17, ADAMTS10, ADNP2, AFDN, AFG2A, AGAP3, AGO3, AGPAT3, AHI1, AKAP10, AKAP13, AKR1B1, AKR1B10, AKR1C1, AKR1C2,
AKR1C3, ALDH1A1, ALDH3A1, ALDH3A2, AMFR, ANKRD26, ANLN, ANXA4, AOPEP, APAF1, ARF1, ARHGAP11B, ARHGAP18, ARMH3, ARPP19, ASCC1, ASF1B, ASPH, ASPM, ATAD2, ATAD5, ATE1, ATF4, ATP11A, ATP2B1,
ATP5F1B, ATP6V0D1, B4GALT5, BAZ1A, BBX, BCAP31, BCAR3, BCORL1, BLM, BLTP2, BMP6, BRAT1, BRCA1, BRCC3, BZW1, CA8, CADM1, CADPS2, CAMK2D, CAPNS1, CAPZA1, CAPZA2, CARM1, CATSPERB, CAV1,
CCDC66, CCDC88A, CCND1, CCNI, CCT6A, CCT7, CD44, CD59, CD63, CDC25C, CDC42BPB, CDC73, CDK5RAP2, CEACAM6, CELSR1, CEMIP2, CENPE, CENPP, CERS6, CHPT1, CHST11, CLEC16A, CLMN, CLTC, CMTM4,
CNOT9, COA1, CPEB2, CPLX2, CPSF7, CRYBG3, CST3, CTSS, CUEDC1, CYBA, DCAF7, DCUN1D2, DDX52, DGKD, DGKG, DHDDS, DHX15, DHX34, DIAPH1, DIAPH3, DIS3L2, DLG1, DNAJC1, DNAJC3, DNM1L,
DOCK10, DPP8, DST, DTL, DYNC1H1, DYNC1LI2, EIF2S3, EIF3B, EIF3H, EIF4G1, EIF5AL1, EIPR1, ELMO1, ENO1, ENOX2, ENTPD4, ENTPD5, EPAS1, EPB41L1, EPC1, EREG, ETFB, EXO1, EZH2, FAM169A,
FANCI, FARS2, FASTKD4, FAT1, FBXL18, FBXO16, FBXO17, FBXW11, FBXW7, FKBP3, FMN1, FOXM1, FSTL3, FTH1, FTL, GALNT18, GAPDH, GAPVD1, GARRE1, GCLC, GDI2, GLIS3, GMEB1, GNPDA1, GPC6,
GPD2, GPHN, GPR39, GPS2, GPX2, GSR, HADHA, HAUS1, HDAC8, HIF1A, HJURP, HM13, HNRNPD, HSP90AA1, HSP90AB1, HSPA4, HSPB1, HSPH1, HUWE1, ICE2, IER5L, IGF1R, IGF2BP1, IGSF1, IMMP2L,
IMMT, INTS1, INTS7, INVS, IPO9, IRF2BP2, IRS2, ITPK1, ITPRIPL2, IWS1, JADE2, KANSL1, KCNH8, KDELR1, KIF14, KIF16B, KIF18B, KIF2A, KIF5B, KLHDC4, KMT2C, KMT2E, KRIT1, KRT18, KRT8,
KRT81, LARP1, LARP1B, LIMCH1, LIMS1, LMF2, LONP2, LRP8, LRRC28, LUZP1, M6PR, MAD1L1, MAP1B, MAP2K6, MAP3K20, MAP7, MASTL, MAVS, MBOAT7, MBTPS2, MCPH1, MEGF9, METTL15, MGAT5, MICAL3,
MICU1, MKI67, MMS22L, MOB3A, MPHOSPH9, MSH3, MSI2, MTA3, MTCL2, MTHFD2L, MTUS1, MUC5AC, MYBL2, MYL6, MYO10, MYO1E, MYO5C, NACC2, NAMPT, NCAPD2, NCAPG2, NCBP1, NCKAP5, NCOA2, NCOR2,
NDUFAF2, NDUFS7, NEDD4, NF1, NFATC3, NFE2L1, NFIB, NME7, NOP56, NOTCH3, NPAS2, NPDC1, NR3C1, NSD2, NSMCE2, NUCB1, NUCKS1, NUDT3, NUMA1, NUP35, NUP62, ORC5, PABPC1, PACSIN2, PANK2,
PARD6B, PARG, PARN, PBRM1, PBX1, PCBD2, PCCA, PCLAF, PCM1, PCNX2, PDE10A, PDE4B, PHC3, PHF12, PHGDH, PIAS1, PIBF1, PIGL, PIK3R4, PLCH1, PLD5, PLEKHM3, PLOD3, PLS3, PMEPA1,
POLK, POLR2L, POU2F1, PPP1R9A, PPP3CA, PPP4R2, PPP4R3A, PPP4R3B, PRAG1, PRC1, PRELID2, PRICKLE2, PRKCA, PRKCQ, PRKDC, PTCD3, PTMS, PTPN4, PTPRK, PUS7L, PVR, RAB28, RABL6, RAD51B, RALGAPA2,
RALY, RAN, RAP1GAP2, RBBP6, RBM25, RBM26, RBM47, RBX1, RC3H2, RDX, RELL1, RESF1, RGS20, RNF111, RNF19A, RNF213, RNF24, RNPS1, RPL12, RPL18A, RPL23A, RPL36A, RPL37, RPL38, RPL6,
RPS12, RPS14, RPS27, RPS3, RPS6KA3, RPS6KB1, RPS6KC1, RPS9, RPTOR, RSPO3, RUFY2, RYBP, RYK, S100A10, S100A6, SAP30BP, SARAF, SBF2, SBNO1, SCAPER, SEC62, SEC63, SELENOI, SENP1, SETX,
SFPQ, SGCD, SGCE, SKAP2, SKIC3, SLC12A2, SLC35D1, SLC7A11, SLC9A1, SLX4IP, SMAD3, SMARCC2, SMC4, SMIM44, SNRNP200, SNRNP70, SNRPB, SNRPD2, SOCS4, SOS2, SPC25, SPTBN1, SRGAP1, SRSF4, ST3GAL1,
STAT6, STIL, STIP1, STK39, STRBP, STXBP1, SUGP1, SUPT5H, SUZ12, SYNGAP1, SYNRG, TACC1, TAF15, TAF3, TANC1, TANGO6, TASOR2, TBC1D4, TBC1D5, TCF12, TCF20, TESC, TGM2, THADA, THRB,
TK1, TMCC1, TMEM131, TMEM184B, TMPO, TOP2A, TPD52L1, TRIM24, TRPC4AP, TSC22D1, TSEN2, TSPAN14, TTC17, TTF1, TTLL10, TTLL4, TUBA1B, TUBB, U2SURP, UBAC2, UBE3C, UBR4, UGP2, UIMC1, UNC13B,
USP37, USP40, VBP1, VPS13A, VPS13B, VPS72, VTI1A, WDR72, WNK1, XPO7, XRCC6, XRN2, YLPM1, ZC3H7A, ZFP36L2, ZFP64, ZMYND8, ZNF207, ZNF267, ZNF280D, ZNF526, ZNF652, ZNFX1, ZSCAN5A

Down-regulated or lower (499):
AAAS, ABCC3, ABCC4, ABI2, ABR, ABTB2, AGAP1, AHCYL2, AK1, AKAP12, AKT2, AKT3, ALCAM, ALS2, ANAPC16, ANAPC5, ANK3, ANKRD27, AP2B1, APBB2, APP, APPBP2, ARHGAP17, ARHGAP35, ARHGAP42,
ARHGAP44, ARHGAP5, ARHGEF28, ARIH1, ARIH2, ARL15, ARRB1, ASAP1, ASH1L, ATOSA, ATP1B1, ATP2A2, ATP5MC1, ATP6AP2, ATP9A, ATXN10, ATXN2, AUTS2, AVEN, AVL9, AXL, BAIAP2L1, BCAS1, BCL2L1, BICC1,
BLVRB, BMERB1, BMPR1B, BMPR2, BPTF, BRAF, BRI3BP, BTBD9, BTG1, CACNA2D1, CACNG8, CAPZB, CARNMT1, CARS1, CASK, CCDC47, CD38, CD55, CD9, CDC42BPA, CDK12, CDK19, CDKAL1, CFLAR, CHD4,
CHD8, CHGB, CLTA, CNNM1, CNNM2, CNTN1, CNTNAP3, CNTNAP3B, COL27A1, COL4A3, COL4A5, COPA, CP, CPSF6, CREM, CRIM1, CRK, CRLS1, CSDE1, CSGALNACT1, CSNK1D, CSNK2A2, CTBP2, CTNNA1, CTSD,
CUX1, CYB5B, CYP20A1, DAPK1, DAPK2, DARS1, DCAF6, DCDC2, DCTPP1, DDAH1, DDX5, DDX6, DENND4A, DENND4C, DHRS3, DHRS7B, DHX30, DNAJC10, DOCK4, DOCK5, DPY19L1, DROSHA, DSCAML1, DSG2, DSTN,
DUSP5, DYNC2I1, EBF1, EEF1D, EFNA5, EGFR, EHBP1, EIF2AK3, EIF4A1, EIF5B, ELOF1, ELP2, EMP3, EPS8, ERC1, ERMP1, ERRFI1, ETF1, ETFA, ETNK1, EXOC6, FAF1, FAM120B, FAM161A, FAM193A,
FBXL17, FBXL2, FBXL5, FBXW4, FCGBP, FGB, FLNB, FMNL2, FNBP4, FNDC3B, FOSL1, FOXP1, FRMD3, FRY, FTO, FXYD2, FXYD6-FXYD2, FZR1, GABPB2, GABRB3, GATAD2B, GBE1, GCLM, GCNT2, GDE1,
GLG1, GLS2, GMDS, GNAS, GNG12, GPATCH8, GPCPD1, GPRC5A, GPRC5C, GRAMD1A, GRID1, GSPT1, GULP1, HDAC7, HDLBP, HELZ, HIP1, HIPK3, HOMER1, HP1BP3, HS2ST1, HSPD1, HSPG2, IARS1, IGFBP4,
IGSF11, IP6K2, IPO7, ITCH, ITFG2, ITGB1BP1, ITGB5, ITM2B, ITPRID2, ITSN2, JMJD1C, KANK1, KCMF1, KDM2A, KDM5A, KDSR, KIAA0319L, KYNU, LAMB1, LAMC1, LAMP2, LARP4B, LCLAT1, LGR4, LHFPL2,
LIPH, LITAF, LLGL2, LMNA, LOC112694756, LPAR1, LPGAT1, LPIN1, LRP6, LRPPRC, LTBP3, MACF1, MACROD2, MAGED1, MAP4K3, MB21D2, MBNL1, MCM9, MCU, MDFIC, MDM4, MECP2, MED13L, MED29, MEGF8,
MGLL, MICAL2, MISP, MLLT3, MLPH, MORF4L1, MPP3, MRPL13, MRRF, MSRB3, MTHFD1L, MUC5B, MVP, MYO5A, MYOF, MYSM1, N4BP2L2, NBEA, NBEAL1, NBPF15, NCOA3, NCOA7, NECTIN2, NETO2, NFAT5,
NFIA, NGLY1, NINL, NLGN4Y, NNMT, NOLC1, NOVA1, NQO1, NR6A1, NRG1, NRP1, NSD3, NTRK3, NUBPL, NUMB, OGDH, OPHN1, OSBPL10, OSBPL11, P4HB, PALB2, PAQR5, PARD3, PAWR, PCSK5,
PDE1C, PDE7A, PDE8A, PDLIM5, PDSS2, PECR, PER2, PHB2, PHYKPL, PIK3C2A, PITPNA, PKM, PLA2G4A, PLAUR, PLCB1, PLCB4, PLD3, PLEC, PLEKHA5, PLEKHH2, PLS1, POLR1A, POTEF, PPM1G, PPP1R13B,
PPP4R1, PRG2, PRKAA1, PTBP3, PTGES3, PTPN12, PTPRF, PTPRJ, PTPRM, PTPRS, PUM2, PXDN, QPCT, QRICH1, R3HDM1, R3HDM2, RAB10, RAB6A, RACK1, RAD54L2, RAP1B, RARRES1, RBFOX2, RBM20, RBM6,
RBMS1, RFX3, RHOQ, RHPN2, RIOK3, RLF, RNF145, RNF149, RNF216, RNF41, ROCK2, RORA, RPL15, RPL18, RPL19, RPL28, RPL32, RPL35, RPL8, RPLP0, RPRD2, RPS16, RPS2, RRBP1, RREB1,
RTN4, SCAF11, SCARB1, SCGB1D1, SDCCAG8, SEC11A, SEC23A, SEMA3A, SEPTIN9, SERINC5, SERPINE1, SESTD1, SEZ6L2, SFSWAP, SFTPA2, SH3KBP1, SHANK2, SHLD1, SHTN1, SKI, SLC25A12, SLC2A3, SLC38A2, SLC4A7, SLC6A6,
SLC7A6, SLTM, SMAD5, SMYD3, SPAG9, SPATS2, SPINT2, SPIRE1, SQSTM1, SRRM2, SSH1, SSR3, ST6GAL2, STARD7, STK38, STRN3, SYNGR2, SYT17, TACC2, TALDO1, TANC2, TAOK1, TASOR, TAX1BP1, TBC1D2B,
TBC1D8, TBCK, TBL1X, TCEA1, TCF25, TEAD1, TFCP2, TFPI, TGIF1, THOC2, THRAP3, THSD4, THSD7A, TM4SF1, TM9SF4, TMEM120B, TMEM97, TMOD3, TNFRSF10B, TNFRSF1A, TNRC6B, TNS3, TOM1L2, TOP2B, TPCN1,
TPD52, TPM4, TPR, TRIM56, TRIOBP, TTC23, TTC28, TTC3, TXLNG, TXN2, TXNRD1, UBAP2, UBE2D3, UBE2K, UBE2R2, UBE4B, UBL3, UBL4A, UBQLN1, UBXN4, UGDH, URI1, USP32, VASP, VCP,
VGLL4, VMP1, VPS13C, WDR33, WDR7, WTAP, XPO1, XPO5, YIPF4, YWHAQ, YY1AP1, ZBTB20, ZBTB35, ZBTB38, ZFAND5, ZFAND6, ZFP36L1, ZKSCAN1, ZMYM2, ZNF33A, ZNF346, ZNF704, ZSWIM6, ZYG11B
